Gene set: PAK3 knockdown 96h HA1E
Species: Homo sapiens
Database: Enrichr library L1000 Kinase and GPCR Perturbations
Set type: genes differentially expressed after knockdown, knockout, mutation or overexpression of the named gene
Resource: https://clue.io/

Up-regulated or higher (300):
AAK1, AASDHPPT, ACVR1B, ACVR2A, ADAM15, ADAMTS6, ADAP1, ADCYAP1R1, AMHR2, ANKRD6, APOA1, ARHGAP32, ARHGEF12, ARHGEF15, ASCL3, ASH1L, ASIC2, ATG10, ATP5F1D, ATP5PB, ATP6V1F, BICRA, C2CD3, CA5BP1, CACNA2D1,
CALHM2, CAMTA2, CAPN10, CASP4, CASR, CBX8, CCDC87, CCNE2, CCZ1, CD300A, CD52, CDC40, CDH8, CEACAM3, CEBPB, CEBPD, CEP135, CEP76, CETN1, CFAP410, CFAP46, CHRNA2, CHST10, CLDN14, CLN6,
CMKLR2, CNKSR2, COL4A4, CRACDL, CRHR2, CRIM1, CRYBG3, CTSZ, DCHS2, DCUN1D2, DDN, DGCR6L, DKFZP434A062, DKKL1, DLGAP4, DNAJA4, DND1, DOCK5, DRD2, DRD5, DTX3, DUSP9, DVL3, DYRK1B, E2F1,
E2F2, EDA2R, EDEM3, EIF3M, EMC9, EMX1, ENGASE, ERC2-IT1, ESR2, ETNPPL, EXD3, FAAP24, FADS3, FAM153A, FDXR, FEZ2, FGF16, FLJ20712, FOXH1, FOXJ1, FSCN3, FSTL4, FTH1P5, FUT5, GAB1,
GAD1, GBX1, GEMIN7, GGA2, GGTLC2, GHSR, GK2, GNB5, GNL3LP1, GRIN2C, GRIP2, HCG4, HDGF, HES2, HHLA1, HLA-DRA, HMGXB3, HOXD9, HRH2, HROB, HTR1F, IFNA17, IKBKB, IL13RA1, IL22,
INE1, IRS4, ITIH3, ITPKC, JAG2, KATNB1, KAZN, KCMF1, KCNA10, KCNJ14, KCNJ4, KCNMA1, KCNN1, KHDC4, KIAA0930, KIF25, KIF3B, KIF5B, KIF5C, KIR2DL1, KLHDC10, KPLCE, KRT3, LAGE3, LCAT,
LCN1, LEP, LFNG, LINC00328, LMAN2, LOC100131510, LOC100134713, LOC441601, LRRC8B, LSR, LTA, MAGEF1, MAP3K20, MAPK4, MBNL2, MC5R, MDM2, MED8, MEF2D, MGC2889, MPP2, MRPL41, MS4A5, MST1, MTUS2,
MYO15A, MZF1, NBR2, NCAPH2, NCR1, NDOR1, NPY4R, NSUN7, NXPH3, OBP2A, OR10H3, OR1D2, OR5I1, OR7E19P, OSBP, PCDHB13, PCDHGA9, PDE1C, PDE7B, PDPK1, PIK3R2, PIWIL2, PLEK, PLEKHH3, PMFBP1,
POLG, POM121, POU2F1, POU4F2, POU4F3, PPFIA2, PPP2CB, PRB3, PROP1, PRR11, PSG7, PSMD11, PTPN1, PTPRT, RAB17, RAB27A, RAC1, RANBP1, RAPGEF1, RAX, RBM15B, RBP4, RGS14, RGSL1, RIMS2,
RNF38, RNF40, RSPH6A, SARDH, SCN10A, SCYL3, SERPINF2, SH2B3, SH3BP4, SIPA1L1, SLC1A2, SLC1A5, SLC22A7, SLC25A44, SLC2A9, SLC35E1, SLC49A3, SLC5A5, SLC6A1, SLC7A2, SLC8A1, SMIM14, SP4, SRC, SRCAP,
SRSF8, SSX5, SSX7, ST3GAL2, STAR, SUGP2, SUPT6H, SUPT7L, SYT12, SYT13, SYT17, TAOK2, TEDAR, TF, TFDP3, THRB, TIAM2, TLL1, TLR3, TMEM143, TMEM74B, TMPRSS6, TNFSF9, TP53I11, TRADD,
TRAF3IP2, TRAPPC4, TRIL, TRIM26, TRMU, TRPC2, TRPV5, TSHZ2, UBQLN4, ULK4, VEGFD, WIPI2, WRN, ZBTB22, ZFAND3, ZFC3H1, ZFHX2, ZFTA, ZNF324, ZNF354A, ZNF576, ZNF747, ZNF778, ZNF787, ZSWIM1

Down-regulated or lower (300):
ACAP1, ACHE, ACTA2, ACTR1B, ADAM17, ADAM19, ADAM2, ADAMTSL3, ADM, ANKRD13C-DT, ANKRD36BP2, AP4E1, AP4S1, APPBP2, ARB2A, ARHGAP1, ARMC8, ARMH3, ASMT, ATF7IP, ATG16L1, ATP8A2, ATXN7L1, BBS4, BCAP29,
BCL2L10, BLVRA, BPHL, BRCC3, C11orf58, C11orf68, C12orf43, C6orf47, CAMKMT, CAND2, CAPZB, CARF, CCDC144A, CCNI, CCS, CDK13, CDK2AP1, CDYL, CELA2A, CEP112, CERS6, CHRNE, CKAP4, CKAP5, CLTA,
CMA1, CMTR1, COL14A1, COMMD9, CORO7, CPLX2, CRELD1, CRYGC, CSNK1G3, CT55, CTRB2, CTSW, DCAF8, DCXR, DDX31, DDX43, DDX49, DHCR24, DICER1, DNAJC22, DNM1, DNM2, DOP1B, DPP3, DRAP1,
DUT, EDC4, EEF1AKMT2, EEF1G, EFS, EGR4, ELP6, EMID1, ENOPH1, EPPIN, ERGIC3, FAM149B1, FBXL2, FBXO4, FHL5, FIS1, FLT3LG, FOXL1, FSTL1, FXN, GAR1, GCAT, GLCE, GNPDA1, GP5,
GPBP1L1, GPN2, GUCY2D, H3-4, H3C7, HABP4, HERC3, HERC4, HIVEP1, HMG20B, HMGB1, HNRNPA1, HRAS, HS3ST3B1, HSD17B3, HSD3B1, ICE2, IFNA6, IFNB1, IGHG1, IHH, IL21R, IL36RN, INVS, ITGA9,
ITGB1, ITPA, KAT2B, KIDINS220, KIR2DL2, KLHL25, KNL1, KPNB1, KRR1, LETMD1, LMAN1, LOC646934, LRCH3, LSS, MAGED1, MAP1A, MAP2K5, MCF2L2, MED16, MED27, MGAT5, MIA2, MINAR1, MLEC, MMRN1,
MNT, MOS, MPI, MROH9, MTCH2, MTCL2, MTG1, MTMR8, MTNR1B, MTRF1, MUS81, MXRA5, MYH13, MYO1B, N4BP2L1, NCF2, NIN, NIPSNAP1, NKTR, NME1, NOC4L, NPC1L1, NRIP2, NT5M, NUBPL,
NUP88, NXN, NXT2, OGG1, OLAH, OR10C1, OR1F2P, OTULINL, P2RY10, PAPOLB, PAXIP1, PCDHA5, PCLAF, PCNP, PEMT, PGAM2, PHLDA2, PIM2, PKN1, PLAAT4, PLSCR3, POLR1HASP, POLR2A, POLR2L, POLR3F,
POU3F1, PPARG, PPP2R1A, PPT2, PRDM16, PRKN, PRMT2, PSMB10, PTCD3, PTTG3P, RAD54B, RANGAP1, RAPGEFL1, RARS2, RBFA, RBM10, RBM34, RCAN3, REEP5, RFTN1, RHBDD3, RNF6, RPL12, RPL13A, RPL23AP53,
RPL27, RPS13, RPS6KB1, RREB1, RUSF1, RXFP3, SCAPER, SCLY, SDHC, SEMA4G, SERPINB6, SETD2, SETMAR, SLC24A1, SLC25A23, SLC25A38, SLC33A1, SLC5A4, SLC9A5, SLC9A7, SMAP1, SMC1A, SP140L, SPATA31C2, SPG21,
SQSTM1, ST3GAL4, STAMBPL1, STX4, SYDE1, TADA3, TAF12, TAPBP, TARBP2, TCF25, TCF7L1, THTPA, THY1, TMEM222, TMEM97, TOP1, TPGS2, TPM2, TPP2, TRAV8-3, TRGV5, TRIM21, TRIM5, TRIOBP, TTLL1,
TTLL12, TTTY2, TUBB2A, TUBB3, UBE2I, UBE4A, USP11, USP49, USP5, VASH2, VPS4A, WDR11, WDR13, WWTR1, XPO4, XRCC1, YBX3, YJU2, YTHDC2, ZCCHC4, ZMYM4, ZNF41, ZNF480, ZNF484, ZWINT
